Organism: Homo sapiens
Source: Harmonizome dataset LINCS L1000 CMAP Signatures of Differentially Expressed Genes for Small Molecules
Set type: small molecule perturbation
Association: gene-small molecule associations by differential expression of gene following small molecule perturbation
Measurement: gene expression by L1000 assay

Increased expression (31):
ADIRF, ANK3, BANK1, CCND1, CD44, COL4A3, CXADR, EMP2, EZR, GULP1, IFI27, MLPH, OLFM4, PAPSS2, PAWR, PHKG2, PLS1, REG1B, RGS13, SCNN1A, SEL1L3, SELENOP, SLC2A10, SLC38A1, TAF10,
TFF1, TFF3, TRIM22, TSC22D3, UBA1, VDAC1

Decreased expression (22):
- 1060P11.3
- DAPK1 (death associated protein kinase 1)
- EIF5 (eukaryotic translation initiation factor 5)
- FGFR3 (fibroblast growth factor receptor 3)
- HILPDA (hypoxia inducible lipid droplet associated)
- HOPX (HOP homeobox)
- HTRA1 (HtrA serine peptidase 1)
- IGF2BP3 (insulin like growth factor 2 mRNA binding protein 3)
- ITM2A (integral membrane protein 2A)
- KANK1 (KN motif and ankyrin repeat domains 1)
- KLK10 (kallikrein related peptidase 10)
- KLK6 (kallikrein related peptidase 6)
- MAP7 (microtubule associated protein 7)
- MYRF (myelin regulatory factor)
- PCNA (proliferating cell nuclear antigen)
- PMM2 (phosphomannomutase 2)
- PNP (purine nucleoside phosphorylase)
- PRKCH (protein kinase C eta)
- RPS4Y1 (ribosomal protein S4 Y-linked 1)
- SELENOW (selenoprotein W)
- TM9SF3 (transmembrane 9 superfamily member 3)
- TNFAIP3 (TNF alpha induced protein 3)

Set: BRD-K70642949_GSK-2334470_HCC515_24_h_1.11_um
